# NR2C2 knockdown 96h HA1E

Organism: Homo sapiens
Source: Enrichr library L1000 Kinase and GPCR Perturbations
Set type: genes differentially expressed after knockdown, knockout, mutation or overexpression of the named gene
Resource: https://clue.io/

Up-regulated or higher (300):
TTI2, CHRNA4, CACNG1, SAFB, RGS12, H1-6, CDK5R1, SNTB2, CABP5, P2RX6, SLC49A3, GJC2, PPP1R37, EXO5, CAPN10, VPS41, LIM2, MTMR10, IGLV6-57, RRP1, CCT8L2, GRM7, RPS6KA6, ZCCHC14, CACNA1I,
RPGRIP1, CHRNB4, LIMK1, HRK, CD2BP2, FAM76A, OBSCN, KCNA6, RAI1, LY9, CIRSR, PIN4, SSX3, MYH6, ADAM20, PROP1, EXOG, ZIC4, C5AR2, NR5A1, NEU2, KCNG1, IKBKB, ZFP64, MGC2752,
RNF185, ARNT, PTGDR, HTR1A, ZNF613, DUSP6, OPN1SW, VSX1, OR5I1, OR7E24, HOXA2, DUSP21, TRIM3, BFSP2, ACSL6, DHODH, CYLC1, KIF5C, NDUFA9, SBF1, DCAKD, BCL2L10, DRD3, ANKRD26, STEAP1,
LMAN2, CXCR5, IRS4, KCNH4, OR2H2, IGHA1, NCOR2, JRK, LYPLA2P1, RAMP2, SPPL2B, SLC5A7, ZNF460, ELP6, DOC2B, FAS, FBXO40, MYO7B, NEUROG3, PCDHA2, OPRD1, AOC4P, MAST2, FSTL4, NFATC1,
NASP, PDZD7, KIF25, GSTT4, COLQ, ZNF318, QPCTL, RNF40, NPPA, ZNF79, OCM2, TRIM15, CCNJL, ZZEF1, GDPD2, EFNA5, NUP214, AP5Z1, DENND6B, FAAP24, KLHL22, CHRND, PXDN, FBXW10B, RSPH6A,
MYOM1, KCNC4, GEMIN7, FAM182B, OR52A1, IFNA21, CPLANE2, C14ORF56, POU2F2, CDKN2A-AS1, RNF17, AGAP2, GPR31, FAM106A, FAM204A, SCN8A, S100A5, TBX10, PDPK1, AMHR2, GAS8-AS1, H2AP, CEACAM3, KCNQ4, SYT12,
ADGRB1, HTR5A, DNAJC4, PREX2, DENND1A, KCNQ1DN, PRUNE1, KCNJ9, YY2, COX6A2, MASP2, DTNA, NPY2R, FAM182A, ANGEL2, LINC01565, LMTK2, HOXD9, DAB1, PSMD2, ITPK1, ZNF821, FOXP3, NKX2-5, NCAPH2,
MMP17, RFTN1, DKFZP434A062, HSDL2, SPI1, KRT8P12, OMP, CCDC30, NRF1, SSTR3, ZNF3, PPIL2, APBA1, HAP1, CDH15, KMT2D, IGKV1D-8, ART1, TBX6, CACNA1B, TBC1D29P, PSMB2, NEUROG1, TRBC2, PDE7B,
MYF5, GRK1, VWA7, PTPRS, OSBPL10, ERP44, MMP16, DUSP26, FGF6, GPT, VPS45, PCDHGB6, SLC25A16, PSG11, RLBP1, CHRNE, FRMD4A, CSTA, FLJ11292, SIX5, FAM66D, OSBPL7, RBPJL, DRP2, KLHL12,
REEP2, ACRV1, ZNF235, BCL9, KCNC3, RBP3, CACNA1G, MYEF2, CLCN7, PRAMEF12, KANSL3, GPR162, WRNIP1, PDCD1, MAGI1, COL19A1, GPATCH4, HRC, ALX3, SH2B1, ADCYAP1R1, KNL1, TACR2, MAPK11, IFNA6,
TRPC7, PYGO1, FBXL18, SHPK, RELB, SSTR4, MGAT3, PCDHA5, CACNG5, YWHAH-AS1, H2BC11, FLJ11710, EXTL1, ABCG4, TAGLN, CLEC16A, PHF2, PIWIL2, BRF1, ST3GAL2, VAC14, GUCY1A2, ETV3, CMKLR2, ZNF208,
HSF1, ZFTRAF1, HOXB1, C22orf31, CDX1, AMELY, CCZ1, SGK2, CDKL5, TAOK2, RAPSN, EDEM1, BTRC, SSX5, LOC100130741, ACOT11, ZNF222, NEUROD4, NCBP1, LRRC37BP1, NBR2, ZNF358, SLC38A7, ANP32CP, MUTYH

Down-regulated or lower (300):
AAMDC, AARS1, ABCA7, ABI3BP, ACOT7, ACP1, ADAM3A, ADAMTS8, ADARB2, ADGRE3, AHI1, AKAP10, ALLC, AMACR, ANAPC10, ANKMY2, AP1G2, APBB1IP, ARHGAP11A, ARK2N, ATAD5, ATP11A, ATP6V0A2, AZGP1P1, BAIAP2,
BMP10, BTD, BTN2A2, BUB1, CADM4, CAMKK2, CASP8AP2, CBL, CBY1, CCDC15, CCDC186, CCDC85B, CCN1, CCND3, CCNE2, CCSER2, CDC40, CDK13, CDY1, CENPI, CENPO, CGGBP1, CHRD, CHRNA6, CIITA,
CLASP2, CLEC4M, CNBP, COL4A3, CORT, CPEB3, CRIP1, CRYGB, CRYGD, CTNNA1, DBP, DCAF11, DCAF17, DDO, DDX28, DDX51, DGCR11, DLX4, DMC1, DNA2, DNPEP, DOP1A, DRC3, DRG1, DRG2,
DUS2, EIF4ENIF1, ELF2, EMSY, ERBB3, ERCC6L, ERLIN1, ERVMER34-1, ETV7, F10, F11, FAAH, FAM149B1, FASTKD2, FBXL4, FES, FGF3, FLII, FLJ20712, FOXJ2, FOXN2, FRS3, GABPB1-IT1, GALK1, GART,
GCDH, GFRA3, GLMN, GLRX3, GPER1, GPR20, GTF3C4, GUCA1B, H3-3B, HACL2, HAUS3, HAUS5, HDAC6, HIRIP3, HMGCR, HNRNPUL2, HPN, HTR1F, HTR7, HYAL3, IBTK, IKZF1, IKZF4, IL26, INTS11,
IQGAP1, IZUMO4, JAK2, JAK3, KAT8, KCNJ12, KDM4C, KDM5A, KDM8, KHK, KIR3DL1, KIT, KLF17P1, KLHL35, KLKB1, KRT83, KSR1, L2HGDH, LDLR, LHPP, LILRA1, LINC00474, LOC57399, LRAT, LTBP4,
LTK, LZTR1, MAGEC2, MAL, MALT1, MAP7D3, MBL1P, MCM9, MED20, MIA2, MINDY2, MMP25, MRTFA, MSH6, MTMR12, MTMR3, MTNR1A, MVK, MYO9A, NAA80, NCR1, NDST4, NECTIN1, NEK1, NGDN,
NHEJ1, NIN, NOL6, NR2C1, NUP160, OGFOD2, ORC3, OTUD7B, P2RX3, PACC1, PAOX, PATZ1, PAX9, PCBP3, PCIF1, PCMT1, PDS5A, PDSS2, PEX3, PIK3CB, PIP4K2B, PLA2G2E, PLA2G3, PLEKHA2, PLK4,
PLSCR3, POLDIP3, POLR1F, POLR2A, POLR2D, POLR3G, PPP4R1, PRKN, PRMT2, PRORP, PRSS23, PRY, PTCD3, RAB11FIP3, RAB3IL1, RAD51, RALGAPA1, RASGRP2, RECQL5, REST, RFX3, RGS9, RIF1, RNASEH2B, RNF31,
RPL10, RPL17, RRP8, SCCPDH, SCNN1D, SELL, SENP3, SERPINA3, SETD1B, SFRP5, SGCB, SGSM3, SHMT1, SLC13A3, SLC24A1, SLC27A2, SLC27A5, SLC2A11, SLC2A6, SLC38A12, SLC5A12, SLC5A4, SLC6A5, SLCO5A1, SMIM7,
SMIM8, SNAPC3, SOS2, SPATA31C2, SPATA6, ST7L, STRN, STX2, STX8, SUPV3L1, SYDE1, TACO1, TAP2, TBX19, TEC, THTPA, TIMELESS, TK1, TMCO1, TMPRSS5, TNK1, TOMM70, TOP3A, TOR1AIP1, TP53TG5,
TRAF3IP3, TRAFD1, TRDMT1, TRGV5, TRIP4, TTBK2, TTC21B, TUBGCP2, TUG1, TXK, TXNRD2, UBOX5, UCP3, ULK2, UTY, VAMP4, VPS54, WARS2, WDHD1, WDR62, WNT8B, ZBTB7C, ZCCHC4, ZMYM5, ZNF467
